Gene list: GSE168797 2 V 5 CANNABIDIOL HUMAN
Species: Homo sapiens
Database: Enrichr library RummaGEO DrugPerturbations 2025
Study: GSE168797
Set type: genes differentially expressed after treatment with a drug or compound
Resource: https://rummageo.com/

Up-regulated or higher (604):
EDEM1, SLC35F6, COPA, ERAP2, EXOC1, SDF2L1, MAGT1, ATP6V0A1, PPARG, FTL, RBP4, BEX2, DNAJB11, LIPH, NUPR1, IGBP1, EIF2A, SEM1, RNASEK, EPB41, ECH1, NUCB2, UGCG, IBTK, SMIM20,
TREM1, DNAJC3, INSIG2, HLA-E, HSD17B7, CLCN3, RHOQ, AIFM2, RND3, ACADVL, SHISA4, RHEB, ODR4, PSENEN, RNF181, NABP1, JMY, IGFBP1, LDAF1, COA6, SLC35D2, SP100, SLC66A1, NCOA4, KCNK6,
FAM174A, PLIN4, PLTP, HEXA, TVP23C-CDRT4, HM13, BCAT1, INO80B, GMPPA, CD82, PIP4K2C, TSG101, EIF3M, IGDCC4, SDCBP, CPT1A, DUSP11, DPP4, NCR3LG1, ERRFI1, SLC35B1, RAB1A, ALDH2, CALR, APOL2,
ULBP1, NIT1, GPRC5C, ALAS1, PDIA5, ATL1, LXN, LYRM1, ANXA6, NRBP1, SPRR3, SLCO2B1, AARS1, ANO2, CAMLG, OCLN, UBXN4, RAB4B, BECN1, ZCCHC7, SPCS2, MORN4, IFT20, TMEM126A, TMEM50B,
TFPI2, SARAF, FAM114A2, SLC39A7, SLC3A2, MYZAP, MOSPD1, ANGPTL4, WARS1, SWI5, GOSR2, SEC61B, MRPL41, TRIB3, ERP29, RAMAC, LPIN1, ABCD4, VDAC2, NKAP, HSD17B14, STPG1, MACO1, HLA-C, OSBP,
S100A6, ERLEC1, CREG1, SERPINB8, ZMAT2, MOSPD2, GHITM, CREM, FDPS, CLN3, SLC17A5, SCPEP1, IFI16, PSMB4, PKIB, PPIB, MVD, CYSTM1, UPP1, STARD4, XBP1, NDRG1, TBC1D7, NAT8, ARF4,
PACC1, LONP1, HSP90B1, GADD45A, BTG1, NSDHL, HSPA9, NDRG4, ADGRF4, ACOT13, RNF13, SP140L, HAX1, CRELD2, MGST3, TMEM258, AAK1, RRAGD, GOLT1B, ATF4, INSIG1, CLU, WIPF3, LHFPL2, CLDN12,
PHYH, GOLT1A, LYSET, LTAP1, OS9, VMA12, MYDGF, SPRR2D, TRIM21, PSMB7, PRKAG1, XAGE1A, ATP5F1E, TMEM167B, CHMP5, DNAL4, COMMD3, TMEM167A, CTSB, SPANXN5, TBCA, PLPP5, WIPI1, SC5D, FA2H,
ATP6V1D, BHLHA15, FDFT1, ARMCX3, FBXO32, FYRD1, CYB561, CD276, CA12, IFIT1, TMEM208, KCNN4, ALKBH6, MORF4L2, DRC9, ATP5ME, NATD1, CEBPG, FAM241B, EMC2, BTBD17, TLCD2, FAM25G, IFIT3, ACOX1,
HEXB, PPP1R11, TATDN3, TMEM268, CHST1, CFAP73, SRPRA, HDHD3, LURAP1L, ERP44, GPANK1, SLC20A1, BLVRB, DNAJC1, CLCN7, H1-2, PSMD14, TAF12, DERL2, ADPRHL1, GOLGA7, OSGIN2, CSTB, CHMP4B, OSTM1,
NFE2L1, UROD, CTSA, ARMCX6, HS1BP3, MKNK2, GABARAPL1, HOOK2, ABHD4, MSMO1, GOLGA8B, SEL1L, SLC38A7, HKDC1, CREB3L4, ASNS, MAGOHB, PARM1, TMEM59, ABCG2, YIPF1, STAT1, CSF2RA, YPEL5, STEAP1,
CHAC1, CARD19, DDX60, REXO2, PDIA6, PPP2R3C, UBA5, SGK3, UQCRH, PSMD7, GALNT12, SPOCD1, BSCL2, OLAH, PLIN2, SPRYD3, ECM1, BRF2, PSMA6, RNF113A, PMAIP1, ANKFN1, TIRAP, HYOU1, TMEM69,
AGR2, AGXT, UBXN8, CANX, SYVN1, GABARAP, SPART, FMNL2, LRRC23, AKR1B10, MRAS, ARHGEF2, SERINC1, TSPAN13, SERF2, TMEM156, ALKBH3, RPL36AL, MAPK6, CYP51A1, CCL26, HMGCR, MERTK, ZNF875, TAX1BP1,
MAP1LC3B, SEC24D, MLKL, ATP6V0D2, ATP6V1G1, GPAT3, TXNDC11, SIL1, LZTFL1, EIF1AY, MSTO1, CETN2, RETSAT, OSTC, TTC39A, RNF14, P4HA2, DNAJC10, SELENOM, TES, GARS1, CXXC1, KCTD9, CT45A1, CLIP4,
DHRS9, TDP2, CYB5R1, TTC17, TCTA, RRAGB, FICD, IGFN1, HABP4, PSMA5, TMEM39A, DAW1, COXFA4L3, SMOX, PGM3, ST6GALNAC4, IFNGR1, CHFR, NGLY1, DHRS7, PSMB1, PTGR1, PELO, CITED2, AKR1C1,
ADAM17, RNASE4, CD55, CCPG1, SELENOS, USO1, SEPHS2, PSMA3, OSGIN1, PFDN2, NQO2, P4HB, TPMT, VPS28, SERP1, SLC33A1, PCK2, FLVCR1, PTPRR, TXNRD1, WBP2, TINF2, MYH14, CCN3, PIGH,
SRP14, GFPT1, HMGCS1, CDK7, HNRNPH2, DUSP12, SSR2, ZSWIM7, DHDDS, CFAP68, TMEM53, TMEM35B, COPB1, ABHD3, TUBA1A, KYNU, ATG13, MFSD1, GPNMB, CD68, ADORA2B, AKR1A1, SDSL, SULT1C4, PSMC4,
SSR3, COX6C, WDR45, PDIA3, TM4SF19, ATP9A, EMC7, ULK4, NIPAL3, ACD, ASAH1, ATP6V1E1, TP53INP1, MANF, NTN4, COX6A1, MRPL45, ACE2, ATP6V0E1, ITGAX, IL18, PDIA4, POMP, FAM114A1, SEC22B,
TMEM120B, ISG15, RBM34, SLFN5, CASP8, SRGN, RTCA, MFF, HSPA13, SRP54, KCNK1, LAPTM4A, GMPPB, CTNS, RHOF, RFFL, SLC38A1, SLC25A20, HMOX1, ADRM1, CALCOCO2, P2RX4, EPS8, C12orf57, NANS,
H3C13, VSIG2, KCNAB2, CLDND1, PNPLA8, CTSL, SEC11C, SLC16A5, SLC50A1, SNAPC5, SFTPA2, SSR4, PRSS16, SEC61G, APOL6, TMBIM1, ITPA, TXN2, CTSD, SARS1, CD63, HSPA5, SLC35A2, APH1B, EIF1,
SOD2, GTPBP2, UTP25, SPX, CCNDBP1, PRDX5, HERPUD1, ATP6V0A2, CASP4, HSPB8, MC5R, RPL37A, FKBP11, YIPF5, VPS29, NAP1L2, TFPI, BLOC1S2, MRPS33, NOP10, EIF5, RAB9A, VEZT, CARS1, B2M,
GALK2, UGP2, SEC63, IFIH1, STC2, RBFOX3, IDI1, RNF185, APOL1, ANG, LYSMD3, TCEAL8, PJA2, RAB39B, NUCB1, SNTB1, RDH10, TBC1D15, SPHK1, COL6A2, ATP5MK, NID2, FAM219A, EGFL7, YPEL2,
SLC35H1, KIAA0319, TOM1, NBR1, TMEM144, TCEAL7, IDH1, PSEN1, DLGAP3, SEC23B, CSGALNACT2, HMGCL, SELENOK, RPL26L1, NDUFAF1, ARFGAP3, UFC1, GCNT3, TCEAL9, ZNF283, MIA3, TIMM17A, SERINC5, PSMC6, AP1AR,
IFI35, CALCOCO1, NIBAN1, RPL17-C18orf32, SYF2, GPX3, SCAMP3, NSFL1C, FCMR, PI4K2A, C14orf119, EPHX1, SMIM26, NAGK, MLLT11, ANXA1, SQLE, BSDC1, PLEKHM1, RBCK1, ITM2C, SLAMF7, DNAJB9, CCDC167, UFM1,
RAB5A, MGST1, SRXN1, ST3GAL1

Down-regulated or lower (919):
UBTD2, C5, CEP295, EPPK1, KLHL36, MAMLD1, SENP1, RUMY4, AUTS2, PRRC2A, CENPE, FNDC7, HOXB8, KIF2C, KAT6A, KMT2A, FSTL3, GEN1, SLCO1B1, HNRNPL, NUSAP1, MISP, DPY19L2, CANT1, BIRC6,
HOXA3, EVPL, KIF20B, SGO2, GALNT1, TM4SF4, SERPINA2, NSD1, PRC1, ATRX, KRT18, CRYBA2, RIPK4, PI15, INAVA, ARSI, GRK2, NRF1, ANKRD2, UBR5, TRRAP, SETBP1, NR2F1, C2CD3, NES,
USP22, SGO1, HMGXB4, KIF24, CRY1, CSGALNACT1, PITPNM3, BPTF, FBF1, KIF11, FBXL15, PDE8B, RFWD3, CREBBP, SYT13, MYLK2, MATN2, C1QTNF6, FAT3, DCBLD1, SAP130, ICE1, COL21A1, GTSE1, RBMS3,
MCM10, ERC1, ACTL6B, PALLD, ZBTB38, PDE1C, PIMREG, STARD13, FER, PIEZO2, KLF12, ZC3H12A, AUNIP, KIAA0825, ZNF628, TEF, SELENOP, PLEKHG2, CACNA2D1, SPAG5, BCOR, BAAT, DOK4, C8orf58, KLHL13,
AKAP5, NFAT5, PKP4, CHD4, MYCBP2, ROBO2, KIF18B, BRIP1, BRD10, NUP160, SYNE2, FRAS1, NR5A2, EZH2, HMGCLL1, EP300, ADM5, C4BPB, NUAK2, TNRC6A, OOSP4A, CD274, NFATC2, PTTG1, ADCY6,
MED12, MC1R, FSTL4, PPP1R3C, NEDD9, BDNF, RRM2, RBBP8NL, SHANK2, CEACAM19, CCNE2, PAXIP1, DRD1, KCNJ3, NOVA2, ARHGAP19, C1orf159, JPT1, KCNH1, ZNF462, FCGR1A, MAMDC4, IRS1, SYNE1, NAB1,
SOX2, ASRGL1, TRABD2A, CASKIN2, ERCC6L2, LAD1, TRPM6, MED13, BIRC5, BOD1L1, BRSK2, FN1, ONECUT2, TET3, SH3BP1, RTEL1, CEP135, GPRIN2, PDZK1IP1, NUP98, BTBD7, PKN3, KMT5C, MYBL1, THSD7A,
RECQL4, PLK1, ANXA8L1, H1-3, GSK3B, SIM2, ZGRF1, KIF23, NDE1, PYROXD2, WWC1, PROC, PCED1B, OOSP1, CCNA2, SLC9C2, NAPRT, CDC42EP3, RASAL2, PHF20, BICDL2, ARHGAP23, SP6, TPM2, NPTX1,
NCAPD2, DENND2A, CTDSPL2, XRCC1, MED13L, PDE10A, SMURF1, KLF1, E2F2, MND1, RNF213, ICAM4, MUC3B, SRCAP, ZNF318, IVNS1ABP, MAP3K2, HROB, DNA2, CELSR1, RUMY2, LCOR, PBX3, ATP10A, ZBTB18,
OIP5, CLTCL1, CIC, SRRM2, RADIL, P2RY2, DMWD, AIF1, SUV39H1, NCOA6, ANKRD50, ITPRID2, LTBP3, SMCHD1, TRIM40, EHMT1, VPS13D, DDX23, PLEKHA5, MEIS2, DHFR, CDCA3, KIF15, H1-6, DHX15,
CACNG4, SEMA3A, ADAMTSL4, DNMT1, ASPM, SGK1, ADARB1, ANKRD17, LAMA5, SUZ12, IQGAP3, SCAI, PRICKLE2, DLGAP1, WNT10A, NR3C1, BRD4, CEP192, MPIG6B, DROSHA, PCNX3, KNTC1, RACGAP1, PCDHA4, CCNB2,
MUC17, ANLN, DNAH11, PROKR1, C12orf75, LRIF1, RFX7, PDGFA, PPP2R5C, PDLIM5, EFNB3, PLCB3, KRT80, MN1, TEK, H1-0, DENND3, ZFHX4, DGKD, UPK1B, LLGL2, NCAPG2, BAIAP2L2, CNTRL, LRRC4B,
NUAK1, E2F3, COL8A1, AHCTF1, CLDN2, SUSD2, MUC6, ETS2, RGS3, JADE2, FANCD2, HIRA, BCAM, BAHCC1, ESCO2, EGLN1, BRCA2, CNTNAP1, SOX9, LOC102724428, PCGF3, EPHB4, PRP4K, SPTB, FST,
HERC1, SELL, DNAH2, FAM131B, CTCF, ACBD7, RHPN1, SMAD2, CHD3, GRAMD1B, CCDC80, PHF19, EPHA2, SRRT, MECP2, DHDDS, PDE8A, CENPA, PLCB4, LRCH1, PLEKHA4, PLCG1, KIF22, BANK1, GLCCI1,
ITGA2B, MATCAP1, SRSF6, SERPIND1, RNF19A, BICRA, PRPF38B, CCDC102A, RNASEH2A, NFIA, ZNF117, KASH5, IGSF11, RHOU, SMTN, DOCK4, PER3, HMMR, MEIOC, SP3, MAP4K2, FRYL, TNRC6C, GRB7, TEAD1,
DLG1, MLANA, FAABTP, FBXO46, DMPK, PITPNM1, MTSS2, STIL, RBM15, URB2, ALPK2, TESMIN, CXCL9, HOXA13, STARD8, BCL3, KLB, PAPPA, SLX4, NCOA5, FAT1, TFAP2A, SGSH, SLC12A7, HJURP,
AHDC1, TNS1, RHPN2, CTDSPL, MUC5AC, EFEMP1, TBX18, MORC4, PLK4, ASPN, TCF25, TTK, HECTD2, LMNB1, CAND2, CCDC74B, SF3B3, CENPL, KMT2E, ATN1, CEP55, JPH4, SPESP1, ATXN2, TAOK1,
SAMD12, FZD5, FOXD4L4, CAVIN2, PTPRS, COL6A6, DEPDC1B, IL20, DOK3, ILF3, CALCRL, SLC37A4, HSPA2, FGFR3, CTIF, ATAD5, ZC3H4, TRPC6, NHS, SPDEF, KCNJ9, GTF3C1, ANKRD33B, SLC5A4, ADGRL1,
HAUS5, SMG1, LIFR, UTS2, MPRIP, MXD3, FANCM, ZNF574, TPM4, GSE1, CDH24, NEURL1B, GPRIN3, POM121C, RGS2, TFAP2C, AURKA, SLC22A2, MDN1, MITF, ANO9, CHD9, KIF1C, SP4, IL11,
TENT4A, SERPINA9, RPS6KA1, FGFR4, SFPQ, SLC25A3, ASXL1, USP6NL, COQ2, USF3, PLD5, PBX2, NBPF14, TMEM184A, PLEKHH3, CNTN1, TIPE1, KIF14, MYH11, SUFU, CSPG5, KBTBD13, ITGA10, SLC12A2, ICMT,
E2F8, HOXB6, MAML2, HIVEP1, ABCA12, CHD8, SERPINA6, PER2, PADI2, RBM15B, PHLDB1, SLIT2, ZNF107, PALMD, THOP1, MICAL3, FZD8, CCDC85C, PRPF8, STRN3, NFYA, MAG, SOCS6, PDE7A, SEMA3F,
PPRC1, TPX2, VXN, SRRM1, BRAF, STMN3, KRT8, SHROOM3, NPAS4, HMGN1, NCR3, LRCH4, ANKRD12, TSGA10IP, H4C15, CDK13, DBF4, SIK2, MEX3A, INHBB, TYMS, SCLT1, PRSS23, C1orf116, CCR7,
NPY4R2, NOTCH1, RORA, CD70, NLGN2, TOB1, HERC2, CHERP, ZBED6, PDLIM2, CDCA5, KIAA0586, PPP3R2, PCNT, ZNF618, PER1, H1-4, PBK, DEPDC1, ZNF324B, PTAR1, CXCL10, LDHA, PARD6A, ROCK1,
PARD6G, SACK1D, PLCH2, HNRNPUL1, EFEMP2, MYO19, TUBGCP6, JADE1, B4GALNT4, HDAC7, S100A4, PPL, SCARA3, CCNF, UBA2, FAM111A, FOXM1, PI4KA, IL21, MYRF, CHRNA10, RASSF10, PDE4D, CPSF6, ZIM3,
CHAF1A, SETD1A, LRRC71, CEP350, TNPO2, OTOP3, RUMY3, PIAS1, ATP8B1, TICRR, RAD54L, PHF2, PCGF2, JPH2, FOXS1, CBLN2, PTGER4, PLAGL2, GPSM2, ITGB6, POLH, TAF4, SYTL5, GLIS2, GAL3ST1,
DIAPH3, SAFB2, PIF1, PLXNB2, FAM163B, RASSF3, THAP12, PRR11, SLC39A10, FBLN2, SMAD6, CSNK1D, PRR30, NBEAL1, LGR5, TP53I11, CNKSR2, SH2D4B, MYPN, NBPF19, KAT2A, ARHGEF35, NEK2, HIP1, SERPINA10,
TERT, BAZ1B, CDCA2, KIF4A, CDK1, RARA, ARID1B, NR6A1, UBTF, ATP23, PHIP, DIDO1, PURB, ZBED2, RORC, FZR1, MYORG, PRAG1, NCAPH, C21orf58, AMOTL2, ZBTB20, SMAD7, USP34, CKAP5,
DSCC1, PDGFB, BAIAP2L1, FAM110A, UNC5CL, WTIP, SREBF1, RNF225, ELFN2, NRM, HAS2, NISCH, WDR90, BNC2, PDZD8, VCAM1, DIRAS3, HOGA1, WDR62, LRP6, PHF13, CPNE4, RTKN2, DGKA, ECT2,
POLE, COL7A1, SERPINA12, ASH1L, EEA1, SNX31, PDZD4, CLDN9, PARD3, CAMKK1, GTF3C4, ABI3BP, SMIM29, PDE7B, EPS8L2, IHH, CKAP2, KRTAP5-11, PIDD1, ACAP3, GRIN2B, ARID1A, TACC3, NBEA, STAG3,
PKP2, MPP2, CCN2, DDX39A, RGS12, CCDC85A, DCAF15, SOCS5, KIF18A, NDC80, RAB15, PDE4B, TNS2, SLC15A3, LRCOL1, FANCA, FGF23, TRIO, CDC7, MTA2, MPPED2, FIRRM, ITGB4, GAS2L3, RDH13,
ARHGAP33, EPOP, THBS1, ERCC6L, MYO10, KCNH3, SPDL1, TRIP6, MTCL1, FBXO5, ARHGAP11A, ST3GAL5, RNASE13, DMBT1, NUP153, PIEZO1, FBN2, ICOSLG, TCF7L2, PDPK1, SLC44A2, LMO4, EMP2, KIFC1, REELD1,
MIPOL1, KNL1, CDKN3, KMT2B, MMP28, HUWE1, PROX1, LCORL, SOX4, TROAP, SNAP25, NEIL3, TNFAIP2, GJD3, FGFBP1, TTC29, CASQ1, CDCA8, PLEKHG3, HOXB5, TMOD4, EML4, PLCE1, NSD2, CKAP2L,
NBPF10, NWD2, SIN3A, HCN2, SFMBT2, NUF2, NXN, G2E3, H2BC4, ESPL1, SUGP2, H3C13, HMGB2, NF1, SBNO1, ZFHX3, ZNRF3, CD300LG, GARIN4, SLC4A8, SPC24, SELENOV, HEXIM1, CRACR2A, MAGI3,
AP5B1, CXCL1, CMIP, RAD21, HIVEP3, STRN4, INCENP, NCKAP5, WDR76, SEMA6B, ALDH1A1, MMP24, KIF13A, CCDC198, CD1B, ZFP36L2, POLK, TACSTD2, TMEM95, AGRN, CBX5, FGD4, ZZEF1, TMEM107, NECTIN2,
SSBP2, SETD2, XPO1, ROCK2, EDN1, ATF7IP, MKI67, TMEM210, JRK, DAGLA, TNS4, TOPBP1, TAGLN, NCBP3, USP37, SAPCD2, TCF19, TMEM212, SLC22A5, SPRED1, CELSR2, ZNF608, SPACA4, PRKCG, AURKB,
ETF1, PADI1, CDKN2C, PSRC1, NREP, RTTN, EPHA4, SKIDA1, SPEM3, MALL, HASPIN, MAP3K14, KIF20A, ARSJ, WDFY3, DIO2, CACNG8, ARHGEF39, H2AJ, CTRC, CRIP2, CNN2, TANC2, LCAT, KIRREL1,
SMC4, OR5B12, ANK1, REL, LIMCH1, SYNPO, CENPF, ZMAT3, WDR97, PROCA1, MSANTD3-TMEFF1, BLM, SYT15B, ANGPT2, CSH2, FBXO43, DLGAP5, TOP2A, ARID2
